Alzheimer's disease DOID-10652 human GSE36980 sample 523
Homo sapiens, Enrichr library Disease Perturbations from GEO

Study: GSE36980
Set type: genes differentially expressed in disease samples or models against controls
Resource: http://www.ncbi.nlm.nih.gov/geo/

Up-regulated or higher (341):
ACKR1, ADH1C, AGAP12P, AGAP4, AGAP5, AGAP6, AGAP7P, AGAP9, AGMO, AGT, ALDH1L1, ALOX12P2, ANKRD20A11P, ANKRD20A9P, ANKRD62, ANXA2, AP1G2, APOBEC3G, APOC1, APOL6, AQP1, ARAP3, AREG, B2M, BAG3,
BMS1P1, BSPRY, BTN3A2, BTN3A3, C11orf96, C16orf89, C1orf87, C1R, C1S, C4A, CABS1, CASP4, CCL2, CCL5, CCN1, CCN2, CD163, CD38, CD44, CD68, CD74, CDR1, CFB, CHI3L2, CMPK2,
CNN3, CP, CRIPTO3, CRYAB, CSF1, CXCL1, CXCL10, CXCL11, CXCL2, CXCL8, CYP4F11, DCN, DDX60, DDX60L, DGCR11, DHX58, DLGAP1-AS1, DPPA3P2, DTHD1, DTX3L, ECEL1P2, EDN1, EFEMP1, EMP1, ENTREP1,
F3, FAM95B1, FAS, FCGR2A, FCGR2B, FER1L6, FGF1, FSHB, GADD45A, GAS1, GBP2, GBP3, GBP4, GBP5, GH1, GJA1, GMPR, GNA14, GOLGA8A, GPR37L1, GPR65, GSTM1, GSTM5, GSTP1, GZMB,
H1-4, H3-5, HBA1, HGF, HLA-A, HLA-B, HLA-C, HLA-E, HLA-F, HLA-G, HLA-H, HLA-J, ICAM1, IFI16, IFI35, IFI44, IFI44L, IFI6, IFIH1, IFIT1, IFIT2, IFIT3, IFITM1, IFITM2, IFITM3,
IGHA1, IGHD, IL2RG, IL4R, IRAG1, IRF1, IRF9, ITGA5, ITPKB, KIAA0040, KIR2DL4, LCN9, LDLR, LGALS17A, LINC00328, LINC00487, LINC00943, LINC02877, LOC100128175, LOC100128922, LOC100288814, LOC285847, LOC440173, LOC442132, LYZL2,
MACF1, MALAT1, MEDAG, MGP, MGST1, MIR198, MIR204, MIR494, MIRLET7A2, MLKL, MSN, MT1A, MT1B, MT1DP, MT1E, MT1F, MT1G, MT1H, MT1HL1, MT1IP, MT1JP, MT1L, MT1M, MT1X, MT2A,
MUC20, MX1, MX2, MYC, NFIL3, NFKBIA, NHLRC1, NKAPP1, NMI, NOTCH2NLA, NUPR1, OAS1, OAS2, OAS3, OPN5, OR13D1, OR4F29, OR52N4, OR8A1, OR8H1, OR8H3, OR8I2, OSMR, PADI2, PAH,
PARP12, PARP14, PDC, PDLIM1, PHF11, PLA1A, PLSCR1, PLSCR4, PLTP, PMP22, POLR1HASP, POLR2J3, PRG4, PRSS1, PSMB9, PSORS1C3, PSTPIP2, PTPN20, PTTG1IP, RBM3, RFX4, RIGI, RNASE1, RNF122, RNU11,
RNU4-1, RNU5A-1, ROCK1P1, RPPH1, RPSA2, RSAD2, S100A8, SAA2, SAMD9L, SCARNA5, SCIN, SCML1, SDC4, SELE, SEPTIN12, SERPINA3, SERPINE1, SERPING1, SIGLEC1, SLC35G5, SLC4A5, SNORA16A, SNORA36A, SNORA59A, SNORA62,
SNORA80E, SNORD104, SNORD105, SNORD109A, SNORD114-26, SNORD115-10, SNORD115-14, SNORD115-15, SNORD115-2, SNORD115-21, SNORD115-23, SNORD115-24, SNORD115-25, SNORD115-27, SNORD115-3, SNORD115-32, SNORD115-34, SNORD115-35, SNORD115-4, SNORD115-6, SNORD116-13, SNORD116-16, SNORD116-22, SNORD116-4, SNORD14C,
SNORD15B, SNORD1C, SNORD24, SNORD25, SNORD26, SNORD32A, SNORD32B, SNORD33, SNORD34, SNORD36B, SNORD41, SNORD42B, SNORD45B, SNORD57, SNORD58A, SNORD60, SNORD61, SNORD68, SNORD73A, SNORD76, SNORD79, SOD2, SOD3, SP110, SPATA1,
SPMIP4, SPX, STAT1, STAT2, STGC3, SUMO1P3, SYCP3, SYN3, TAP1, TAP2, TAS2R19, TGM2, THBS1, TIMP1, TIPARP, TMBIM1, TNFAIP3, TPD52L1, TPTE, TPTE2P3, TSHB, UBE2L6, UBTFL1, UGT2B10, UPK3BL1,
UPP1, USP18, VASN, VCAM1, VTRNA1-1, WDR49, WHR1, XAF1, YBX3, ZDHHC11, ZFP36, ZFP36L2, ZIC1, ZNF578, ZNF847P, ZNFX1

Down-regulated or lower (259):
MIR141, TRAPPC6B, CABCOCO1, CKS2, MGST3, CRHBP, ERO1A, RAB27B, TXLNB, HOMER1, RERG, OR2L13, LGI2, MIR183, CLIC6, FAM177B, SEMA3E, RNU5B-1, SNORA71B, GPX8, SNORD116-18, TMEM100, SLC27A2, MBOAT1, H2BC1,
H3C11, MRPL46, RBM7, EDNRA, EEIG2, GUCA1C, MIR126, LPCAT2, OR2AK2, GRID2, NR4A2, C8orf34, WSCD1, RWDD2B, FMO1, VEGFA, CBLN4, GPR183, TYW2, ZNF252P, GRHL2, DNAJB4, SLC16A1, CRYZ, DUSP6,
CCN3, PLAC8, ACER3, ADCY10P1, SPC25, CX3CR1, MAN1A1, H4C3, LINC00471, DOK5, AS3MT, MMD, KLRG1, RAD51C, ING2, NXPH1, TM4SF18, ABCG2, SNORD116-21, SLC9A2, GAD2, PIGB, ALLC, SLC2A12, SERTAD4BP,
RAB11FIP2, GRIK1, CBX5, OR13C5, DCHS2, ZNF143, ACADL, PCDH20, ZNF615, SNORA65, TRMT61B, ZCCHC4, SCARNA4, NET1, VWC2L, DKK2, PRSS35, BID, NDUFB3, ARV1, KBTBD7, SLC6A13, FAXC, SIRAL2, SPHKAP,
SLN, SLC22A3, NDNF, ORAI2, KCTD4, CHN2, MET, SLC25A4, TFRC, TBC1D8B, PCDHB3, LUZP2, CXADR, FOXP2, SNX2, TC2N, GLRA2, FBXO45, SLC5A3, RNF182, BMP5, PROM1, SCG2, NDN, DEFB136,
REXO4, TASL, SNORA23, DSEL, IL13RA2, FRMPD2B, HAPLN1, STRBP, SYT10, ARSK, RABGGTB, RAB33A, SPRED1, CDKL2, PRKG2, ZNF705A, NXPE2, SUCNR1, OVOS2P, LOC403323, VLDLR, RELN, CLDN24, RXFP1, BMP3,
RSPO3, ABTB3, ZCCHC12, FAM163A, WIF1, H4C2, ST8SIA4, CALB1, MCTP2, PIP5K1B, OCLN, TAC1, CPNE4, ZNF215, RNASE2, TSLIG3B, TRIM36, TTR, ASF1A, P2RY12, SPIN2A, LOC644083, GABRA5, TARP, CTXN3,
RASGRP1, NMRK1, NDST4, IL18, UGT8, IGSF6, SEMA3D, HLA-DQA1, NDUFA2, DNAAF2, WNT2, DUSP19, MAS1, OR7A10, MIR412, MOB4, GSTT2B, SVOP, GSKIP, PDGFRA, ELAVL2, TMEM196, IL1RAPL2, KCNMB2, CEP19,
SNHG1, CCDC68, CCNB2, TXNDC16, LOC286359, ZNF845, MIR516B2, CCDC110, PALS2, ST8SIA6, SLC22A2, METTL4, SST, MORN2, CNIH3, OR14I1, TRGC2, EFCAB10, DRD5, NNAT, PPEF1, RCHY1, HDAC8, AKR1C2, LRRTM2,
HCCS, RCVRN, RNU4-2, UGDH, PCDHB4, LYVE1, BCHE, CYP46A1, LYPLA1, SEMG2, OSTN, CCL19, BMP6, ZNF702P, DGKE, THNSL2, GPR137C, RGS8, ZC3H12B, C9orf153, NUSAP1, IMPG2, GRIN3A, FREM2, CSPG4P5,
PLA2G2A, NETO2, OLR1, RAB3B, MIR30D, SLC29A4, MBD3L1, STEAP1B, MOCS2
